Organism: Homo sapiens
Source: Enrichr library L1000 Kinase and GPCR Perturbations
Set type: genes differentially expressed after knockdown, knockout, mutation or overexpression of the named gene
Resource: https://clue.io/

Up-regulated or higher (300):
C22orf31, CRHR2, ZNF280A, KLHL28, TWNK, CHSY1, RNGTT, SRPX2, N4BP2L2-IT2, CREM, PRKCD, GNL3LP1, SSX7, DRD5, MAP1A, RPS23, GDF5, RPS12, RPL7A, ZBTB25, AGRP, PLEKHA4, MRPL24, TSFM, ALDH6A1,
BNIP3, C10orf88, NPY, TRIM9, RPS19, PEX11A, QTMAN, C8B, PDIA2, APEX2, ULK4, ERICH1, ELK1, LOC647070, LPA, GCKR, CSNK1G1, SLC9A3, GSPT1, ASIC3, RPS18, PDHA1, NRL, ONECUT2, C1orf174,
TBC1D2B, APOE, KCNK15, IFI44, HSD17B4, MAPK4, IRF8, CFAP74, FBXO24, CHRNA4, CLIC4, VAMP4, AIRE, ECSIT, COA1, UNG, C2orf42, DHCR7, TBCCD1, BCLAF1, KRT38, TMEM212, GYS2, ZNF839, UNC50,
RBMXL2, ZNF41, RBM4, ASB7, ZNF446, TBC1D12, MEF2C, CLUH, CLINT1, ADSL, ZNF146, NCK1, HIGD2A, RPL41, KCNJ10, MRPL16, CCDC40, PTPN7, PRKCA, PTAFR, OR7C1, FAM224A, SLC16A4, LRIT1, DNAJC6,
ARHGAP24, BID, RDH16, NDUFB6, RREB1, TBCB, NUDT7, GGTLC2, RBP3, TMEM9B, UPF3A, LOC100507424, ARHGAP4, PROZ, DBP, SLC35A3, CCR3, KCNS1, PRDM8, ADARB2, ACKR2, SCARA3, NDST1, KYAT1, RPS15A,
ARFGAP3, CASS4, PCDHGA8, NPY6RP, ZNF589, LOC100507164, WDR74, RARB, FASTKD4, EHBP1, USH2A, RAD17, TNS1, ADGRE1, DDX56, MAPKAPK3, TMEM186, OR51E2, FLNB, PRY, FAM120C, MICA, NBR1, MAPKAPK5-AS1, GFRA3,
CUL9, MRNIP, HTR4, GRM1, DDX17, POLQ, GABRQ, SLC39A9, DTWD1, ZCCHC24, PDE1A, MAMLD1, UNC5C, WNK1, ENY2, LPAL2, PRUNE1, DOK1, PWP1, ZNF384, GPR75, FCAR, CABP5, TREM2, ANKRD2,
POTEKP, RBMX2, UQCC1, RUSC2, IL9, RPL23A, HDAC11, TTYH1, ALPK1, GJA8, EI24, BEST1, TTLL7, CD4, OR3A1, CC2D2B, DCAF1, EPCIP, NSD1, ALDH8A1, DRD2, DNAI7, ECHDC1, RPL32, WNT2B,
GPER1, MTNR1A, SETD4, GRIA4, APOO, JADE1, ADCY1, CDKL2, SCARB1, SBNO2, FRMD1, SHBG, SYT12, GUCY1A2, ANGPTL3, BIN3-IT1, SSX3, MAU2, RPS10, TEX28, THRA, FAM120A, EXTL1, PPP1R2C, GLE1,
FRS3, SPATS2L, UNC119, MRPS7, FANCC, TSSK1B, PSMD5, ESPN, UCHL5, HNRNPDL, ZNF23, NGLY1, E2F2, BPY2, AAK1, ABHD18, ZNF132, NOL8, PLEKHG3, SLC25A37, RP2, APOC1, STX11, OTUD4, TRMO,
ADAMTS13, RPS4X, FETUB, STMN3, AFG2B, FKBP14, TDRD1, ZNRF4, NOD1, DDO, SUOX, DHX29, RTCA, LUZP2, RBM28, NBR2, RAD23A, CCT3, ADPRH, EPM2A, POLR1G, TAAR3P, KCNJ5, ADAM11, CDK6,
FKBPL, KDELR2, GMDS, RPL34, RSL24D1, RNF121, LPCAT3, RABGGTA, CYP2R1, SPAG4, IFT56, KHK, TNFRSF11B, ACKR5, ALDOC, RCVRN, HEATR3, DIS3, WBP1L, RPL27, CYCS, CHAT, PDE1C, GABRR2, CHPT1

Down-regulated or lower (300):
ACADL, ACTL6B, ACTN3, ADRB3, AGBL2, AGFG2, AGL, ALX3, AMACR, ANKRD40CL, AP4S1, ARSD, AZGP1P1, BLCAP, BMPR1A, BPHL, BRMS1, BTBD8, CA5B, CACNA1S, CACNB3, CAPN11, CARD10, CBFA2T2, CBX2,
CCL17, CCL22, CCL25, CD2BP2, CD52, CD8B, CDC34, CDC42BPA, CDH18, CDIPT, CDS1, CDSN, CDYL, CHKB, CHMP4A, CHPF2, CHRD, CIAO2B, CIB2, CLSTN3, CLTC, CNGB1, CNMD, CNOT3, COL17A1,
COX16, COX6C, CPTP, CRBN, CREB1, CRMP1, CRYBG2, CSN1S1, CSN2, CUL2, CUX2, CYP7B1, DCUN1D4, DEF8, DIO3, DKFZP586I1420, DNASE1, DOHH, DSTYK, DYNC1I2, DZIP1, EDN1, EGLN2, EIF4G2, ELF5,
ENSA, EPHX3, EPO, FAM149B1, FEZ1, FGFR1, FLII, FLJ20712, FOSL1, FZD5, GABRG3, GATAD1, GDF15, GJA9, GMCL1, GNA15, GORASP1, GOSR2, GPATCH4, GPR161, GPR35, GPX5, GRIN2B, GRIP1, GRN,
GSN-AS1, GSTP1, GTF3C4, H1-4, H2AC15, H4C1, HCN2, HEXA, HIGD1B, HLA-DQB2, HNF4A, HRH3, IFNW1, IGF2R, IGHG1, IKZF2, ILF3, ILK, IQCE, ITGB5, IVNS1ABP, JAK3, JMJD7, KANSL1L, KAT2A,
KCNC4, KCNH2, KHDC1L, KLF3, KLHDC10, KLHL20, KLRD1, KRT32, LHX5, LMOD1, LPAR2, LRRC2, LUZP1, MACF1, MAFK, MAGEC3, MARK2, MATN4, MBOAT7, MEPE, MGAT4C, MIER2, MINK1, MIR600HG, MMP24,
MON2, MTHFR, MTNR1B, MYL3, MYOD1, N4BP1, NAGPA, NAV2, NDNF, NISCH, NMBR, NOS1, NOS3, NPAT, NPEPL1, NR1H2, NR2F6, NRBP1, NRIP1, NRP1, NTAN1, OR10H1, OSBP, OTUB1, OVOL2,
PAGE1, PAK1, PAK3, PAWR, PAX7, PCDHA10, PCDHGA9, PCDHGB5, PGK2, PHF20L1, PIP5K1C, PLCH1, PLEKHJ1, PLPPR3, POR, POU2F3, PPIEL, PPP2R1A, PPP3CB, PPP6R1, PRAMEF12, PRDM10, PRDM11, PRDM16, PRKACA,
PRRC2B, PRSS22, PSMB1, PSMB2, PSMD4, PSMD7, PTPN12, PXN, RAB1B, RABGAP1, RAD51B, RANBP10, RAP2B, RASA4, RBBP9, RBM15B, RC3H2, RCAN3, REEP5, REM1, RIF1, RLN2, RNF122, RNF186, RNPEPL1,
RTN4, SCN3B, SELE, SEMA6A, SLC19A4P, SLC25A1, SLC35B1, SLC44A1, SLC5A1, SLC5A6, SLC61A1, SLC9A5, SLC9D1, SNX16, SORT1, SOS1, SOSTDC1, SPIN2A, SPTBN2, SPTLC1, SQSTM1, STAT2, STK25, SYNJ2BP, SYT5,
TAS2R7, TBC1D22B, TBX5, TCL6, TFDP3, TLK2, TM2D3, TMEM127, TMEM151B, TMEM254, TNKS, TP53AIP1, TP53I11, TRBV10-2, TRIP11, TRNAU1AP, TRO, TRPC1, TSKS, TSR2, TUB, TUBAL3, TUBB6, TUT7, UBQLN3,
UPK1A, USP2, VPS35L, VPS51, VPS54, VPS72, WASHC5, WDR59, WNT6, YPEL5, ZBTB7A, ZC4H2, ZDHHC13, ZFP69B, ZKSCAN1, ZNF235, ZNF257, ZNF266, ZNF273, ZNF350, ZNF667, ZNF696, ZNF79, ZNHIT1, ZPR1P1

Gene set: GPRC6A knockdown 96h MCF7
